Gene set: CPC020 MCF7 24H-stavudine-10.0
Species: Homo sapiens
Database: Enrichr library LINCS L1000 Chem Pert
Set type: genes differentially expressed after treatment with a drug or compound
Resource: https://clue.io/

Up-regulated or higher (22):
IL16, PARD3, IL1R1, FAM234B, FPGS, KCNK15, COPS8, PREPL, NRP2, MDN1, APOA1, IDH3G, TALDO1, KARS1, NPM1, COPS7B, KLC2, TANC2, IFNA2, BCR, DIMT1, CEBPZ

Down-regulated or lower (20):
ADCY2 AHNAK APOC4 ASGR2 BBX BRCA2 DPT HLTF POLR1HASP RBPJ ZNF10 ZNF839 ZNF84 ZNF862 ZNF93 ZNRF4 ZP2 ZPBP ZSCAN12 ZYX
